# Methyl aminolevulinate (hydrochloride)_SW48

Organism: Homo sapiens
Source: Harmonizome dataset Tahoe Therapeutics Tahoe 100M Perturbation Atlas
Set type: drug perturbation
Association: gene-drug perturbation associations by differential expression of gene following drug perturbation
Measurement: gene expression by RNA-seq

Methyl aminolevulinate (hydrochloride) perturbation in SW48 cell line (Tahoe Therapeutics)

Increased expression (100):
- HSPA5 (heat shock protein family A (Hsp70) member 5)
- AREG (amphiregulin)
- MARK3 (microtubule affinity regulating kinase 3)
- GBE1 (1,4-alpha-glucan branching enzyme 1)
- KMT2C (lysine methyltransferase 2C)
- P4HA1 (prolyl 4-hydroxylase subunit alpha 1)
- NUP58 (nucleoporin 58)
- NDRG1 (N-myc downstream regulated 1)
- SEMA3B (semaphorin 3B)
- ESYT2 (extended synaptotagmin 2)
- HSPA8 (heat shock protein family A (Hsp70) member 8)
- SERPINB1 (serpin family B member 1)
- ERO1A (endoplasmic reticulum oxidoreductase 1 alpha)
- PPP2R2A (protein phosphatase 2 regulatory subunit Balpha)
- UBA6 (ubiquitin like modifier activating enzyme 6)
- RBPJ (recombination signal binding protein for immunoglobulin kappa J region)
- HSP90AB1 (heat shock protein 90 alpha family class B member 1)
- MGAT5 (alpha-1,6-mannosylglycoprotein 6-beta-N-acetylglucosaminyltransferase)
- HSPA9 (heat shock protein family A (Hsp70) member 9)
- FTH1 (ferritin heavy chain 1)
- ZNF292 (zinc finger protein 292)
- BIRC3 (baculoviral IAP repeat containing 3)
- TXNIP (thioredoxin interacting protein)
- GARS1 (glycyl-tRNA synthetase 1)
- EREG (epiregulin)
- EEF1A1 (eukaryotic translation elongation factor 1 alpha 1)
- DDIT4 (DNA damage inducible transcript 4)
- HILPDA (hypoxia inducible lipid droplet associated)
- ANXA2 (annexin A2)
- ITPRID2 (ITPR interacting domain containing 2)
- RAB6A (RAB6A, member RAS oncogene family)
- GPRC5A (G protein-coupled receptor class C group 5 member A)
- DHX15 (DEAH-box helicase 15)
- COG5 (component of oligomeric golgi complex 5)
- WAC (WW domain containing adaptor with coiled-coil)
- TOP2B (DNA topoisomerase II beta)
- CPOX (coproporphyrinogen oxidase)
- KDM6A (lysine demethylase 6A)
- GOLGA4 (golgin A4)
- NAMPT (nicotinamide phosphoribosyltransferase)
- DSPP (dentin sialophosphoprotein)
- TNPO1 (transportin 1)
- FHIP1A (FHF complex subunit HOOK interacting protein 1A)
- EIF4A2 (eukaryotic translation initiation factor 4A2)
- RNF145 (ring finger protein 145)
- RNF43 (ring finger protein 43)
- SLMAP (sarcolemma associated protein)
- ADAM17 (ADAM metallopeptidase domain 17)
- HSP90B1 (heat shock protein 90 beta family member 1)
- NPEPPS (aminopeptidase puromycin sensitive)
- EIF4B (eukaryotic translation initiation factor 4B)
- GPBP1 (GC-rich promoter binding protein 1)
- IGF2BP2 (insulin like growth factor 2 mRNA binding protein 2)
- LAMC2 (laminin subunit gamma 2)
- SEC23A (SEC23 homolog A, COPII component)
- KDM3A (lysine demethylase 3A)
- WDR43 (WD repeat domain 43)
- TAF1D (TATA-box binding protein associated factor, RNA polymerase I subunit D)
- HNRNPH1 (heterogeneous nuclear ribonucleoprotein H1)
- SREBF2 (sterol regulatory element binding transcription factor 2)
- ATP11B (ATPase phospholipid transporting 11B (putative))
- EEF2 (eukaryotic translation elongation factor 2)
- GFPT1 (glutamine--fructose-6-phosphate transaminase 1)
- MYO1B (myosin IB)
- PUM1 (pumilio RNA binding family member 1)
- PSMD14 (proteasome 26S subunit, non-ATPase 14)
- USP3 (ubiquitin specific peptidase 3)
- PDE4B (phosphodiesterase 4B)
- FBXO42 (F-box protein 42)
- UBR5 (ubiquitin protein ligase E3 component n-recognin 5)
- MYH9 (myosin heavy chain 9)
- RPS18 (ribosomal protein S18)
- TIAL1 (TIA1 cytotoxic granule associated RNA binding protein like 1)
- NCKAP1 (NCK associated protein 1)
- PLAUR (plasminogen activator, urokinase receptor)
- SRPK1 (SRSF protein kinase 1)
- TFRC (transferrin receptor)
- NAV2 (neuron navigator 2)
- BBX (BBX high mobility group box domain containing)
- VEGFA (vascular endothelial growth factor A)
- EGLN1 (egl-9 family hypoxia inducible factor 1)
- RANBP9 (RAN binding protein 9)
- AFDN (afadin, adherens junction formation factor)
- ZC3H11A (zinc finger CCCH-type containing 11A)
- PTPN12 (protein tyrosine phosphatase non-receptor type 12)
- CCNL1 (cyclin L1)
- ZMYM2 (zinc finger MYM-type containing 2)
- KDM1A (lysine demethylase 1A)
- ABHD3 (abhydrolase domain containing 3, phospholipase)
- RYBP (RING1 and YY1 binding protein)
- APP (amyloid beta precursor protein)
- LMAN1 (lectin, mannose binding 1)
- SPTBN1 (spectrin beta, non-erythrocytic 1)
- OGA (O-GlcNAcase)
- TMOD3 (tropomodulin 3)
- RREB1 (ras responsive element binding protein 1)
- CKAP5 (cytoskeleton associated protein 5)
- PPARD (peroxisome proliferator activated receptor delta)
- ARID4B (AT-rich interaction domain 4B)
- SLC6A4 (solute carrier family 6 member 4)

Decreased expression (100):
- CD55 (CD55 molecule (Cromer blood group))
- IMMP2L (inner mitochondrial membrane peptidase subunit 2)
- RAD51B (RAD51 paralog B)
- EGR1 (early growth response 1)
- GAPDH (glyceraldehyde-3-phosphate dehydrogenase)
- ACTG1 (actin gamma 1)
- HMGA2 (high mobility group AT-hook 2)
- RPS6 (ribosomal protein S6)
- TMSB10 (thymosin beta 10)
- VCL (vinculin)
- RPLP1 (ribosomal protein lateral stalk subunit P1)
- LAMA4 (laminin subunit alpha 4)
- EGFR (epidermal growth factor receptor)
- RPL35A (ribosomal protein L35a)
- RPS24 (ribosomal protein S24)
- PHLDA1 (pleckstrin homology like domain family A member 1)
- RPS8 (ribosomal protein S8)
- LOC102724023 (glutamine amidotransferase class 1 domain containing 3B)
- FHIT (fragile histidine triad diadenosine triphosphatase)
- RCOR1 (REST corepressor 1)
- RPS19 (ribosomal protein S19)
- RPL23 (ribosomal protein L23)
- CD36 (CD36 molecule (CD36 blood group))
- GPHN (gephyrin)
- PHF14 (PHD finger protein 14)
- ATXN1 (ataxin 1)
- RPS4X (ribosomal protein S4 X-linked)
- TPT1 (tumor protein, translationally-controlled 1)
- NAALADL2 (N-acetylated alpha-linked acidic dipeptidase like 2)
- RPLP2 (ribosomal protein lateral stalk subunit P2)
- RPLP0 (ribosomal protein lateral stalk subunit P0)
- EEF1G (eukaryotic translation elongation factor 1 gamma)
- RPL12 (ribosomal protein L12)
- FHL2 (four and a half LIM domains 2)
- RPL34 (ribosomal protein L34)
- PTMA (prothymosin alpha)
- ACTN4 (actinin alpha 4)
- S100A10 (S100 calcium binding protein A10)
- RPS29 (ribosomal protein S29)
- RPL19 (ribosomal protein L19)
- TNS3 (tensin 3)
- EXOC4 (exocyst complex component 4)
- CCSER1 (coiled-coil serine rich protein 1)
- EIF4G3 (eukaryotic translation initiation factor 4 gamma 3)
- RPS21 (ribosomal protein S21)
- RPL11 (ribosomal protein L11)
- RPL9 (ribosomal protein L9)
- RPS23 (ribosomal protein S23)
- SLCO1B3 (solute carrier organic anion transporter family member 1B3)
- BMP4 (bone morphogenetic protein 4)
- RPS14 (ribosomal protein S14)
- FAF1 (Fas associated factor 1)
- CUX1 (cut like homeobox 1)
- EHBP1 (EH domain binding protein 1)
- RPS15 (ribosomal protein S15)
- S100A6 (S100 calcium binding protein A6)
- ITPKC (inositol-trisphosphate 3-kinase C)
- LAMB3 (laminin subunit beta 3)
- PPP3CA (protein phosphatase 3 catalytic subunit alpha)
- VTI1A (vesicle transport through interaction with t-SNAREs 1A)
- RPL13A (ribosomal protein L13a)
- RAB10 (RAB10, member RAS oncogene family)
- PERP (p53 apoptosis effector related to PMP22)
- RPL8 (ribosomal protein L8)
- ZFP36L1 (ZFP36 like 1 zinc finger CCCH-type)
- PATJ (PATJ crumbs cell polarity complex component)
- BPTF (bromodomain PHD finger transcription factor)
- HERC4 (HECT and RLD domain containing E3 ubiquitin protein ligase 4)
- RPS12 (ribosomal protein S12)
- RPL32 (ribosomal protein L32)
- RPS13 (ribosomal protein S13)
- NCEH1 (neutral cholesterol ester hydrolase 1)
- MTAP (methylthioadenosine phosphorylase)
- RPL36 (ribosomal protein L36)
- RPL31 (ribosomal protein L31)
- HMGA1 (high mobility group AT-hook 1)
- RPL27 (ribosomal protein L27)
- LRBA (LPS responsive beige-like anchor protein)
- MTHFD1L (methylenetetrahydrofolate dehydrogenase (NADP+ dependent) 1 like)
- RPL37 (ribosomal protein L37)
- ANK3 (ankyrin 3)
- MBNL1 (muscleblind like splicing regulator 1)
- DOCK5 (dedicator of cytokinesis 5)
- RPS5 (ribosomal protein S5)
- ANKRD17 (ankyrin repeat domain 17)
- BCL2L1 (BCL2 like 1)
- ABR (ABR activator of RhoGEF and GTPase)
- FRMD8 (FERM domain containing 8)
- RPS17 (ribosomal protein S17)
- RPL28 (ribosomal protein L28)
- NFIA (nuclear factor I A)
- FER (FER tyrosine kinase)
- TENM3 (teneurin transmembrane protein 3)
- RPL5 (ribosomal protein L5)
- BICD1 (BICD cargo adaptor 1)
- CDK13 (cyclin dependent kinase 13)
- PKP4 (plakophilin 4)
- ITGA2 (integrin subunit alpha 2)
- PMEPA1 (prostate transmembrane protein, androgen induced 1)
- SLCO1B3-SLCO1B7 (SLCO1B3-SLCO1B7 readthrough)
